CRCGN011_HEPG2_24H:E17
Homo sapiens, Harmonizome dataset Carcinogenome Chemical Perturbation Carcinogenicity Signatures

hydrazine sulfate 2.5 um perturbation at 24 h in HEPG2 (Carcinogenome)

Set type: small molecule perturbation
Association: gene-small molecule perturbation associations by differential expression of gene following small molecule perturbation
Measurement: gene expression by L1000 assay

Increased expression (37):
CSK, PNKP, INPP4B, UBQLN2, PLS1, RPL39L, MOK, GSTZ1, MELK, MLLT11, MAP7, TLR4, ETS1, TIAM1, PRKCH, CCL2, COQ8A, IKBKE, JADE2, GPER1, ALAS1, SPTAN1, DCUN1D4, GRB10, AMACR,
DPM3, TYROBP, GPATCH8, POMGNT1, BIRC2, PTPN7, NSDHL, PIGP, LPXN, CSF1R, HOOK2, TMEM187

Decreased expression (34):
ST6GALNAC2 USP6NL TRIB3 GDF15 ZDHHC6 CDKN1B DUSP6 HMG20B PKIG GNAS SLC25A13 TARBP1 OXA1L RGS2 GNA11 PCNA ATP6V1D RNPS1 YTHDF1 CCNB2 WASHC4 SUPV3L1 ADRM1 TLCD3A ZFYVE26
NPDC1 TM9SF3 SETD1B HLA-G DUSP11 CORO2B PLEKHF2 ZNF112 ATP6V0D1
